# GPRC6A knockdown 96h HA1E

Organism: Homo sapiens
Source: Enrichr library L1000 Kinase and GPCR Perturbations
Set type: genes differentially expressed after knockdown, knockout, mutation or overexpression of the named gene
Resource: https://clue.io/

Up-regulated or higher (300):
AATF, ACSBG1, ACSM1, ADGRE3, AGAP2, AGBL5, AK1, ALDOB, ALPI, AMBP, ANGEL1, ANGPT4, ARC, ARHGAP6, ARSF, ART4, BABAM1, BBOF1, BET1L, BFSP2, BMP10, BRCA2, BZW2, C11orf21, C13ORF41,
C2CD2L, CACNA1G, CACNA1S, CALML4, CARD8, CBL, CCDC22, CCDC40, CCNF, CD180, CDC23, CDC25C, CDC42EP2, CDC7, CDH15, CDH19, CDH5, CDK5R1, CDO1, CDX4, CELF1, CHRNE, COLEC11, COMMD8, COX7A2L,
COXFA4, CRACDL, CREBZF, CRYGC, CTNNA1, CUL3, CYLD, CYP4F8, DDX24, DEFB126, DIAPH3, DIO3, DLX6, DNAH7, DRC9, DUSP22, E2F2, EDRF1, EEF1A1, EEF1D, EEF1G, EFHC1, EMC9, ENOX1, EPCIP,
ERCC6L, ERG28, ESPN, ESRRB, ETAA1, EXO5, FABP2, FAF1, FAM13C, FBXO40, FFAR2, FGF21, FGF22, FGF6, FH, FHOD1, FIRRM, FLJ11710, FOXP3, FYN, GAB2, GABRA6, GALR1, GART, GPR137,
GPR27, GPR50, GPR88, GRB10, GRM4, GUCA2A, H3-3B, HEPH, HOOK1, HTN3, ICE1, IFNA6, IGHG1, IGKV1-5, IKBKB, IL17B, IL1R2, INTS3, IQCK, ITGA2B, KCNK13, KDM4B, KIAA0087, KLF12, KLHL28,
KLHL36, KLHL4, KLKB1, KPNA1, KREMEN2, KRT84, LAMA3, LCMT2, LCN1, LDHC, LETM1, LINC02249, LOC100130331, LOC220077, LOC399904, LOC79999, LRAT, LSM12, MAGEC2, MAP2K6, MAPK13, MLLT10, MRPL22, MRPL39, MSH3,
MT1M, MT4, MTERF4, MTOR, MVD, NABP1, NACA4P, NDUFAF4, NFKB2, NFKBIE, NLE1, NOVA2, NPHS1, NPTXR, NR5A1, NRDE2, NRF1, NUBP1, NUDT7, NUP85, NXT1, OR10H2, OR6A2, ORC4, OSGEP,
PAOX, PCOLCE2, PDGFB, PECR, PELI2, PEX16, PFN1, PIERCE1, PIK3R3, PLP1, POLH, PPARG, PPIA, PPP2R5D, PPP3CA, PRMT7, PSPN, PTPRS, QSER1, RACK1, RAI1, RAPGEFL1, RASSF7, RBP3, RFC3,
RHBDL1, RNF103, RORC, RPA4, RPL13A, RPL19, RPL21, RPL23A, RPL24, RPL27, RPL32, RPL34, RPL39, RPL41, RPL7, RPL7A, RPLP0, RPLP1, RPS10, RPS12, RPS13, RPS15, RPS18, RPS19, RPS20,
RPS23, RPS24, RPS27, RPS27A, RPS3A, RPS4X, RPSA, RRS1, RSRP1, RUVBL1, SARDH, SART1, SAXO6, SCLY, SDF2, SEC14L3, SEC16A, SEPTIN7, SHANK1, SKA1, SLC16A8, SLC19A1, SLC27A5, SLC38A12, SLC5A5,
SLCO1C1, SMARCA4, SSRP1, SURF1, SYNRG, TAF12, TBC1D22A, TBX2, TCP1, TCTA, TEDAR, TEKT2, TEX13B, TEX28, THOC5, TKFC, TMEM185B, TNNT2, TOMM70, TPT1, TRABD, TRIM15, TRIP10, TRIP13, TSC22D2,
TYW1, U2AF1, UBC, UBE3A, UBL5, UBOX5, USP24, USP49, USP6NL, VEZF1, WASF2, WDR45, WDR48, WDR73, WFDC8, WIPF2, WRNIP1, YWHAB, ZMYM1, ZNF205-AS1, ZNF358, ZNF410, ZNF668, ZNF79, ZP2

Down-regulated or lower (300):
HIF3A ECH1 NCF2 LENEP SLAMF8 TRPM6 CYBB PPP1CB MMP20 BRINP1 GPR45 SPRYD7 FOXA1 ACAD10 SOCS1 NOS2 KCNA3 KCNA6 GPX2 PPIEL SMG6 DOP1A TMLHE RALYL BRD7P3
EPOR PRX GLUL MIA3 POU6F1 PRKACA SEMA3E WASL PHACTR2 SMC1A PDE6G RHO DGCR5 CEMP1 PEX1 BCL9 ZNF419 TRIM17 TBC1D10B UBE2M SEMG1 NPHP1 ATP9B TSPY1 CUL5
SOS2 LARGE1 LINC01565 KLHL20 HTR1A GATAD1 SLC22A13 FOXN1 TNFRSF9 RPL30 SYF2 F2RL3 ABCC9 PRR14L NBR1 PIGO PSEN2 PHF24 CCDC28A SCUBE3 TTLL3 ZNF528 MED13 LINC03124 NPAS2
KIAA0319 PCDHGA9 DBR1 FGF7 CD38 RBM26 MUC1 GPR135 ASIC4 CAPN5 GSTT4 PARVA LRP2BP SLC38A1 COBLL1 LIM2 GVINP1 CYP2A13 CCNB1 KCNH1 CRYBA1 GNAS ARSB LDLR CRTC1
LILRB3 ADAM23 KLHDC2 FN1 WDR59 RUNX2 CTNNA3 MGRN1 NR5A2 IAPP LOC100505650 RAB3IL1 CYB5B LRP10 SOX3 ATP9A MPL POLR1HASP NKG7 NRP1 P2RX2 OR1D2 PDZRN4 RAMP2 RSF1
KLRG1 DSTYK SLC66A1 PGAP1 SLC14A2 LRP12 HILPDA CNGA1 HUNK SLC14A1 SHISAL1 KCNE1 SLC4A7 PDHA1 MECP2 CPM B3GALT1 ASAP3 CNTLN MAP3K9 FOXJ2 KLRF1 PLA2R1 CFLAR PGGHG
NPVF SIRT4 CWH43 EPB41L1 DST PIK3CB BRWD1 PEA15 TSSK1B UBR5 GRM8 INHA TSPAN32 UBR2 CHRNA3 CDH18 MUSK CFAP70 GCGR SLC7A8 CRYGA PDE1C LRRC37BP1 LOC284244 PSG4
ATAT1 ZNF280D GP9 HIPK3 ATP2C1 MVB12B PLCB2 VENTX ADNP2 NSD3 GDF3 ZNF202 SLC29A3 CASQ2 SLC5A2 PRDM1 ADAMTS6 RARS2 CEP41 SMAD6 AUTS2 ERC2-IT1 TBX21 ANKRD26 ZNF430
MUC8 NOS1 NPY6RP SYNGR4 ALDOAP2 FOXI1 BAIAP2 GRM1 KRT33B NRG2 NGF ADRA1A SEL1L RDH16 RAB3D EDA2R ADAM30 FRMPD4 PKD2 ZNF214 EHMT2 CSF1R CUL9 ZSWIM8 ANGPT1
UGGT2 NCOA2 HHLA2 CASR C1QB IL21 RNF2 ZNF208 THSD7A BRAF TRIM48 TEX41 GEM MRPL4 SULF1 ZDHHC8BP RABL6 MSR1 ZNF692 PLEKHG3 PACS1 GOLGA8G ANXA13 TRIM62 KCNJ5
TRAF3IP2 CFAP410 PSD RAX EPHB4 CLDN18 KCTD9 FKRP FCHSD2 TMBIM4 ZNF778 SCN2B NR6A1 CRYBB2P1 LMTK2 CTAGE11P APOBEC3G RIC8A DNAJC11 BCOR ELAPOR1 MAP6D1 TM4SF20 TPST2 N4BP2L1
CLEC2D ZNF492 COQ9 TAF6 SV2A FCN2 ZNF33B DCAF10 ABI2 BEND5 LRRN2 HDHD3 RRM1 HTR7P1 AURKC CAPN10 LLGL1 SCAMP1 HPSE2 GNAO1 CPLANE1 LAX1 FOXA2 NPIPB3 LGALS13
